Gene set: Betamethasone dipropionate_HCT15
Species: Homo sapiens
Database: Harmonizome dataset Tahoe Therapeutics Tahoe 100M Perturbation Atlas
Description: Betamethasone dipropionate perturbation in HCT15 cell line (Tahoe Therapeutics)
Set type: drug perturbation
Association: gene-drug perturbation associations by differential expression of gene following drug perturbation
Measurement: gene expression by RNA-seq

Increased expression (100):
HSP90B1, TXNRD1, GAPDH, RPS6, FAT1, LOC112694756, GOLGA4, KRT18, EIF1, ENO1, CANX, ANKRD12, LDHA, TMEM41B, GPHN, LUC7L3, RPLP1, MKI67, TOP2A, MYH9, HSP90AB1, AKAP9, NF1, PIK3C2A, EEF2,
CSDE1, MDM2, KRT8, SON, ZNF292, NPM1, SET, SHROOM3, SEC31A, SEPTIN7, MATR3, ASNS, ILF3, SMG1, EPCAM, HSP90AA1, RPS3, DSCAM, SCD, MED13L, UBE3A, TRA2B, RPLP0, ACIN1, TMF1,
NCOR1, BAZ2A, PDIA3, CNOT2, SSR1, P4HB, PNISR, ROCK1, RACK1, PERP, EIF3A, IPO7, PCM1, HSPA9, SMC5, OGA, HMGA1, CEP350, TAF15, CLTC, THOC2, MINDY2, NSD1, KTN1, ANXA2,
RSRC2, PHC3, PTEN, TENM3, IGF2BP3, NIPBL, SCAF11, HNRNPK, RPL30, WDR45B, NSRP1, CEP95, TAX1BP1, XPO1, SFPQ, PTBP3, PDS5A, SLC7A11, CTNND1, FAF1, GCC2, ZFR, CSNK1A1, ITGB1, UBE2D3

Decreased expression (100):
NDRG1, INTS6, PLOD2, CTBP2, ZCCHC7, ZSWIM6, SCARB1, SPDYA, ENO2, FUS, GBE1, ANGPTL4, EGFR, UBE2E2, RPL37A, SLC2A3, MCL1, PTPRK, RIGI, CACNB4, LRRC23, WWC2, CALM1, SLC5A3, KLHL29,
PTMA, NABP1, TTC3, DIAPH2, SLC16A3, MRPS6, ITGA3, EPC2, ABLIM1, SLCO1B3-SLCO1B7, WWOX, CRIM1, BNIP3L, CHSY1, ADAM20, SERINC5, SNX14, PCNT, SPTBN1, ARF4, CELF2, LMO7, FBXL2, FOXO3, FNDC3B,
RALY, ATM, PLAUR, SPATS2, RERE, DENND4C, ASXL1, TASOR, HPCAL1, LRBA, ASXL2, TMEM263, PARD3B, WSB1, COMMD10, TOPBP1, CCNYL1, PAQR5, ESYT2, MAP7, MAP3K13, RNGTT, CDH12, SKP1, POLN,
EIF4A3, HDAC4, FUBP3, SYNE2, CFAP44, FAM193A, PIK3R3, GLS2, MLLT3, CEMIP2, PRKAR1B, SLCO4A1, SCMH1, MYOF, NXF1, SKI, WDR13, TUT7, SEC24A, PDE4D, TMC6, RCC1, DDX60, SEMA4B, RPS24
